# CPC011 A549 24H-piroxicam-10.0

Organism: Homo sapiens
Source: Enrichr library LINCS L1000 Chem Pert
Set type: genes differentially expressed after treatment with a drug or compound
Resource: https://clue.io/

Up-regulated or higher (108):
AAK1, ACKR4, ACSBG1, ADAP1, AFF1, ALPK1, ANAPC5, ANKRD2, APMAP, APOE, ARHGAP19, ARHGAP22, ARPC2, ASXL2, ATAD2, ATP2B1, ATXN2L, AVEN, BAP1, BCL7C, C2CD2L, C2orf68, C6orf62, CALU, CAPZA2,
CARD8, CCKBR, CCL17, CCND2, CD80, CDKN2A, CLCN4, CMAS, COCH, COPZ1, CPSF7, CTSE, CYP51A1, DCAF11, DICER1, DPT, DRD1, DTX2, DYRK2, EHD2, EID1, ENTPD4, ESR1, ETF1, FAM135A,
FBXO24, FERMT2, GUF1, HLA-DRA, HLTF, HNRNPL, HSPA13, HSPG2, HUNK, HUS1, INHBE, IQSEC3, ITCH, ITGA2B, ITM2B, KCNJ5, KERA, KIF18B, LEPR, LIG3, LILRA6, LMO4, LSM14A, MAP3K7, NEU2,
NOX4, NPAS2, NPM1, NPRL3, NRP1, NTRK2, OLFML2B, PAGR1, PDE4DIP, PHC1, PIGF, PIP4K2A, PPFIBP2, PPIA, PRDM5, PRNP, RBFOX1, SOS2, TAF6, TAX1BP1, TCF12, TCP10L3, TM9SF1, TNFRSF11B, TRIM3,
TRIO, WFDC8, ZNF839, ZNF93, ZNRF4, ZRSR2, ZZEF1, ZZZ3

Down-regulated or lower (75):
ACSL5, ADAM28, AIMP2, AKAP1, AKAP10, ALDH18A1, AP3S2, APEH, APEX1, APOC2, ARHGDIA, ARMH3, ARTN, ASCC3, ASCL1, ATG13, ATN1, ATP6V1D, ATXN7L1, B4GALT3, BIRC2, BNC2, C2CD2, CACYBP, CBS,
CCDC144A, CCND3, CD81, CDHR1, CHIC2, COASY, COL11A1, COPS8, CRB1, DHRS2, DHX29, DIAPH1, DIAPH2-AS1, DMP1, EMX1, EPO, FAT1, FBXO11, FBXW7, FIS1, FKBP4, FOXD2, GNG5, HDGFL3, HGD,
HMBS, IL1B, IQGAP1, JADE2, KIT, MRPS2, NGRN, NRIP1, PAK6, PCLAF, PLS1, PTK2B, SKIC2, SOCS2, SRC, STAT5B, STK25, STUB1, TMCO1, TMEM258, TSPAN6, TXNL4B, UBE3B, UTP25, ZMYM2
